Organism: Homo sapiens
Source: Enrichr library LINCS L1000 Chem Pert
Set type: genes differentially expressed after treatment with a drug or compound
Resource: https://clue.io/

Up-regulated or higher (144):
- AGO2 (argonaute RISC catalytic component 2)
- LOC220594
- CCDC144A (coiled-coil domain containing 144A)
- ADSL (adenylosuccinate lyase)
- CTBP2 (C-terminal binding protein 2)
- TGFB2 (transforming growth factor beta 2)
- ARHGAP19 (Rho GTPase activating protein 19)
- OCEL1 (occludin/ELL domain containing 1)
- BIRC2 (baculoviral IAP repeat containing 2)
- CLN8 (CLN8 transmembrane ER and ERGIC protein)
- ZP2 (zona pellucida glycoprotein 2)
- NPHP4 (nephrocystin 4)
- KIF5C (kinesin family member 5C)
- HIGD1B (HIG1 hypoxia inducible domain family member 1B)
- RNF34 (ring finger protein 34)
- YIF1B (Yip1 interacting factor homolog B, membrane trafficking protein)
- CD44 (CD44 molecule (IN blood group))
- ASAP2 (ArfGAP with SH3 domain, ankyrin repeat and PH domain 2)
- ARHGEF3 (Rho guanine nucleotide exchange factor 3)
- SMC1A (structural maintenance of chromosomes 1A)
- CAPN10 (calpain 10)
- PPP2R5D (protein phosphatase 2 regulatory subunit B'delta)
- ASRGL1 (asparaginase and isoaspartyl peptidase 1)
- APOF (apolipoprotein F)
- BRD3OS (BRD3 opposite strand)
- NOSIP (nitric oxide synthase interacting protein)
- ABCC6 (ATP binding cassette subfamily C member 6)
- FLJ42627 (uncharacterized LOC645644)
- IDH3A (isocitrate dehydrogenase (NAD(+)) 3 catalytic subunit alpha)
- CEP76 (centrosomal protein 76)
- PIP4K2A (phosphatidylinositol-5-phosphate 4-kinase type 2 alpha)
- FUBP1 (far upstream element binding protein 1)
- INVS (inversin)
- HEMK1 (HemK methyltransferase 1, mitochondrial release factors N(5)-glutamine)
- CDC42EP1 (CDC42 effector protein 1)
- BTF3P11 (basic transcription factor 3 pseudogene 11)
- ANKRD26 (ankyrin repeat domain 26)
- PAX4 (paired box 4)
- INF2 (inverted formin 2)
- ALDH3A2 (aldehyde dehydrogenase 3 family member A2)
- AQP1 (aquaporin 1 (Colton blood group))
- JPT2 (Jupiter microtubule associated homolog 2)
- ALDH7A1 (aldehyde dehydrogenase 7 family member A1)
- TRAPPC3 (trafficking protein particle complex subunit 3)
- DLEC1 (DLEC1 cilia and flagella associated protein)
- GRN (granulin precursor)
- CEP72 (centrosomal protein 72)
- GTF2H3 (general transcription factor IIH subunit 3)
- CDC14A (cell division cycle 14A)
- BCR (BCR activator of RhoGEF and GTPase)
- TCERG1 (transcription elongation regulator 1)
- DGCR6L (DiGeorge syndrome critical region gene 6 like)
- ITGB5 (integrin subunit beta 5)
- ABR (ABR activator of RhoGEF and GTPase)
- ERG (ETS transcription factor ERG)
- CAPG (capping actin protein, gelsolin like)
- AFF1 (ALF transcription elongation factor 1)
- APOE (apolipoprotein E)
- MGRN1 (mahogunin ring finger 1)
- EIF1AX (eukaryotic translation initiation factor 1A X-linked)
- AP2S1 (adaptor related protein complex 2 subunit sigma 1)
- ADCY2 (adenylate cyclase 2)
- ZNF839 (zinc finger protein 839)
- ING1 (inhibitor of growth family member 1)
- AKT1 (AKT serine/threonine kinase 1)
- AK2 (adenylate kinase 2)
- GLP2R (glucagon like peptide 2 receptor)
- NRF1 (nuclear respiratory factor 1)
- ARMC1 (armadillo repeat containing 1)
- DDX31 (DEAD-box helicase 31)
- ITGA5 (integrin subunit alpha 5)
- GHR (growth hormone receptor)
- CCND2 (cyclin D2)
- ANXA11 (annexin A11)
- LAMB4 (laminin subunit beta 4)
- AKR1B1 (aldo-keto reductase family 1 member B)
- PGGT1B (protein geranylgeranyltransferase type I subunit beta)
- HLA-F-AS1 (HLA-F antisense RNA 1)
- UBQLN2 (ubiquilin 2)
- LAP3 (leucine aminopeptidase 3)
- ITGA6 (integrin subunit alpha 6)
- GAPDH (glyceraldehyde-3-phosphate dehydrogenase)
- CDH6 (cadherin 6)
- EPOR (erythropoietin receptor)
- ATP2B1 (ATPase plasma membrane Ca2+ transporting 1)
- ALDH4A1 (aldehyde dehydrogenase 4 family member A1)
- PRY (PTPN13 like Y-linked)
- CCDC25 (coiled-coil domain containing 25)
- IGHM (immunoglobulin heavy constant mu)
- DCAF11 (DDB1 and CUL4 associated factor 11)
- EI24 (EI24 autophagy associated transmembrane protein)
- EDA (ectodysplasin A)
- ARHGAP22 (Rho GTPase activating protein 22)
- GPC4 (glypican 4)
- GPATCH1 (G-patch domain containing 1)
- KIF2C (kinesin family member 2C)
- CCND1 (cyclin D1)
- GJB3 (gap junction protein beta 3)
- IL13RA1 (interleukin 13 receptor subunit alpha 1)
- ABCA4 (ATP binding cassette subfamily A member 4)
- CAP2 (cyclase associated actin cytoskeleton regulatory protein 2)
- SGF29 (SAGA complex associated factor 29)
- ALDH3A1 (aldehyde dehydrogenase 3 family member A1)
- MTCL1 (microtubule crosslinking factor 1)
- ITPR1 (inositol 1,4,5-trisphosphate receptor type 1)
- PTPRO (protein tyrosine phosphatase receptor type O)
- HAVCR1 (hepatitis A virus cellular receptor 1)
- CPD (carboxypeptidase D)
- EPM2A (EPM2A glucan phosphatase, laforin)
- HLF (HLF transcription factor, PAR bZIP family member)
- MTERF3 (mitochondrial transcription termination factor 3)
- ENDOU (endonuclease, poly(U) specific)
- ISYNA1 (inositol-3-phosphate synthase 1)
- GUF1 (GTP binding elongation factor GUF1)
- ARSD (arylsulfatase D)
- MFNG (MFNG O-fucosylpeptide 3-beta-N-acetylglucosaminyltransferase)
- HNRNPAB (heterogeneous nuclear ribonucleoprotein A/B)
- PLCE1 (phospholipase C epsilon 1)
- APEH (acylaminoacyl-peptide hydrolase)
- IL16 (interleukin 16)
- APMAP (adipocyte plasma membrane associated protein)
- CDKN2D (cyclin dependent kinase inhibitor 2D)
- PAGR1 (PAXIP1 associated glutamate rich protein 1)
- ZNF83 (zinc finger protein 83)
- PTK2B (protein tyrosine kinase 2 beta)
- ATXN2L (ataxin 2 like)
- AASS (aminoadipate-semialdehyde synthase)
- MAP7D1 (MAP7 domain containing 1)
- GSAP (gamma-secretase activating protein)
- C2CD5 (C2 calcium dependent domain containing 5)
- HIGD2A (HIG1 hypoxia inducible domain family member 2A)
- FOXRED2 (FAD dependent oxidoreductase domain containing 2)
- SMNDC1 (survival motor neuron domain containing 1)
- CCL25 (C-C motif chemokine ligand 25)
- AURKA (aurora kinase A)
- CXCR6 (C-X-C motif chemokine receptor 6)
- CHMP4A (charged multivesicular body protein 4A)
- CALM3 (calmodulin 3)
- OMD (osteomodulin)
- WASHC3 (WASH complex subunit 3)
- PPP1CC (protein phosphatase 1 catalytic subunit gamma)
- CCR9 (C-C motif chemokine receptor 9)
- TAX1BP1 (Tax1 binding protein 1)
- DTNA (dystrobrevin alpha)

Down-regulated or lower (133):
ABCD1, ABCE1, ACOT13, ACTR5, ADCY2, ADGRB3, ADGRE3, ADO, AJAP1, ANKRD27, AP3S2, AP4S1, APAF1, APPBP2, ARHGDIB, ARHGEF10, ARHGEF40, ARID1A, ARL1, ARMC8, ARMH3, ASB1, ATP5MJ, ATP5PB, ATP6V1D,
BIRC3, BNC1, BTN3A1, C2CD2, CABP1, CACFD1, CACNA1I, CACNA1S, CACNA2D1, CADM4, CALCOCO1, CALR, CANT1, CASP10, CD47, CD6, CD84, CD86, CD8A, CDC123, CDC14A, CDH18, CDK2, CDKL5, CEBPB,
CHL1, CIC, CNIH1, CNTLN, COL10A1, COL1A1, COL4A6, COL5A1, COPB2, CRYBB1, CTDP1, CYP2D6, DAXX, DDR2, DEGS1, DLD, DNAJC1, DOT1L, EBP, EGFR, ELMO1, EPHA4, EZR, FAM184A, FCAR,
FERMT2, FGF18, FGFR3, FLJ11292, FUBP1, GABBR1, GABRR2, GFI1B, GMIP, GMPR2, GNAS, GPATCH3, GPLD1, GPR25, GPX7, GRK3, GTF2A1, GTPBP4, GUCY1A2, GYG2, H2AC8, H2AZ2, H2BC5, HNRNPC, HOXC4,
HROB, HTRA2, IKBKE, KCND3, KIFBP, LRRC41, LSR, MAN2B1, MAPKAPK5, METTL4, MRM2, NGRN, OXCT1, PDLIM2, POU2F2, PPARD, PPIG, PPP1R13B, PSMB10, PSME2, PTPRC, RADX, RPAP1, RPL23AP7, RPN1,
SLC35F6, STAT5B, SYNRG, TFDP1, TIMM17B, TNFRSF21, TOP2A, ZC2HC1C

Gene set: CPC007 A375 24H-BRD-A47816767-10.0
